# CPC001 VCAP 24H-spironolactone-10.0

Organism: Homo sapiens
Source: Enrichr library LINCS L1000 Chem Pert
Set type: genes differentially expressed after treatment with a drug or compound
Resource: https://clue.io/

Up-regulated or higher (33):
ACTB, ACTL8, ADCY2, ADO, AGRN, ALDH6A1, APBB2, ATF7IP, AZI2, CCNA2, CCR3, CDC42, CDKN2A, CIB2, CSNK1G1, CTSD, DBP, EPB41L2, ETS2, FUBP1, HEXA, HRH3, HTRA1, NOL3, PGRMC1,
PIGB, PIK3C2B, PLS1, QTGAL, RASGRF1, SEC61A2, SMARCA4, SNTB2

Down-regulated or lower (31):
AEBP1, ANKRD12, APAF1, APOA1, ARF6, CDC16, CNOT4, COL5A1, DAXX, DUSP3, FUBP1, FXYD3, GAS7, GRK6, ID4, IL1R1, INTS9, IREB2, LAGE3, MAPRE3, MVB12B, MYDGF, MYL9, NPEPL1, OR10J1,
OXCT1, PAFAH1B3, PTPRC, REEP4, TGFBR2, TRAM2
